Organism: Rattus norvegicus
Source: Enrichr library DrugMatrix
Set type: genes differentially expressed in rat or human cells and tissues after a compound
Resource: https://ntp.niehs.nih.gov/drugmatrix/

Up-regulated or higher (261):
Abhd17c, Acaa2, Acsl3, Acsl4, Acta1, Adh1c, Adi1, Akr1a1, Aldoc, Anpep, Anxa5, Ap1ar, Ap3m1, Apoa5, Apoe, Arl8b, Armc10, Armcx3, Arpin, Asah1, Atp5mc2, Atp5po, Atp6ap2, Atp6v1a, Bckdhb,
Bri3, Bzw1, C3, Camk1, Canx, Cavin3, Ccng1, Cd63, Cdh1, Cfi, Cfl1, Cisd1, Cisd3, Cnn1, Cnn2, Cnppd1, Coa5, Commd8, Comtd1, Cops4, Cops9, Copz1, Cox5a, Cstb, Ctbp1,
Ctsd, Cyb5a, Cyp1a2, Cyp2c6, Cyp3a23-3a1, Cyp51, Ddx1, Dio3, Dis3l, Dnase2b, Dohh, Dot1l, Dpm2, Dpp7, Dsp, Dstn, Dynll2, Ebp, Eef1b2, Eif2d, Eif2s1, Eif2s2, Eif3g, Eif3h, Eif5,
Epcam, Etf1, F10, Fabp1, Fads1, Fam32a, Fbxo7, Fetub, Fkbp1a, Flna, Fth1, Gdi2, Gem, Glmp, Glod4, Gnb1, Gpnmb, Grn, Gspt1, Gss, Gsta2, Gstp1, Gucy1b2, Gusb, Hadhb,
Hbp1, Hexa, Hip1r, Hmgcs1, Hnrnpf, Hp, Hprt1, Hsd3b7, Hspa8, Hspb8, Idi1, Ifrd1, Jup, Pnp, Kpna3, Lamp2, Lamtor1, Laptm4b, Lars1, Ldha, Lgals3, LOC690109, Manba, Map2k5, Mapk6,
Mesd, Mfn1, Mgat4b, Mgmt, Mogs, Mrfap1, Mrpl28, Mrpl30, Mrpl9, Mrps23, Mrps7, Msmo1, Myh9, Naxd, Ncaph2, Ndrg1, Nit1, Npc2, Npm1, Nrbp1, Nsdhl, Nsun2, Ntmt1, Nupr1, Ola1,
P4ha2, Pacc1, Pcsk7, Pdia4, Pdlim5, Pdrg1, Pfdn1, Pgk1, Pitpnb, Plat, Plcg1, Plekhb2, Plin3, Plpbp, Plrg1, Pmm2, Pmvk, Polr1h, Prps1, Psma1, Psma5, Psmb4, Psmd13, Psme4, Rab11fip5,
Rack1, Ran, Rbis, Rdh11, Rexo2, Rexo4, RGD1565157, Rin2, Rnh1, Rnps1, Rpl10a, Rpl29, Rps11, Rps15, Rps17, Rps20, Rps3a, Rps6, Rpsa, Rraga, Rtcb, Sars1, Sat2, Sc5d, Sdcbp,
Sec11a, Sec11c, Serpina3c, Serpina3m, Sft2d2, Sigmar1, Slc25a3, Slc3a2, Slpi, Smad5, Smim7, Sms, Snrpb, Snrpd1, Spcs3, Spon2, Ssr2, Ssr4, Stk10, Sult1e1, Sumo3, Tagln, Tars1, Tceal9, Tes,
Tgoln2, Tm9sf1, Tmbim6, Tmed10, Tmed2, Tmem134, Tmem147, Tmem222, Tmem254, Tmem256, Tmem43, Tmem50a, Tnfrsf12a, Tprg1l, Trak2, Trir, Tsku, Tsx, Ttc1, Tubb5, Txndc12, Txnl4b, Uap1l1, Ube2j1, Use1,
Uso1, Usp3, Vdac2, Vdac3, Vps25, Washc5, Xpo1, Ybx3, Ywhag, Zfp36l1, Zfx

Down-regulated or lower (339):
Abcb11, Abcc1, Acadl, Acadvl, Adora3, Adtrp, Afg3l2, Auh, Agrn, Aifm1, Ak3, Akr1d1, Akr7a3, Akt1, Alb, Alcam, Aldh3a2, Ankrd37, Apcs, Aph1a, Apoa1, Apoa2, Apoc1, Arap1, Arf4,
Arl1, Asgr1, Atad3a, Atp2b1, Atp5f1a, Atp5mc3, Atp5pb, Avpr1a, Babam2, Bach1, Banf1, Bcap31, Bsg, Btbd10, Btf3, Btg2, C13h1orf115, C1qa, C1qb, C2, C9, Calm3, Carhsp1, Ccl2, Ccl6,
Ccni, Cd302, Cd74, Cdc42, Cdh17, Chmp5, Ciapin1, Cideb, Cldn3, Clu, Col18a1, Cox7a2l, Cp, Cpb2, Cpne3, Cr1l, Creg1, Creld2, Ctdsp1, Cth, Ctsf, Ctsl, Cxcl1, Cxcl11, Cxcl16,
Cxcl9, Cxxc5, Cyp2c22, Cyp2e1, Dctn5, Ddx6, Dhrs1, Diaph1, Dnpep, Dram2, Dusp3, Dynll1, Ebpl, Eci3, Eif3a, Eif4e2, Enpp3, Ephx1, Esd, F5, Fads3, Fam162a, Fbxl5, Fkbp11, Fmo5,
Fndc3b, Furin, Galnt2, Gamt, Gclc, Gclm, Gda, Glod5, Glul, Glyatl2, Gnpnat1, Gpm6a, Gpx2, Gstm1, Gsta3, Gstt3, Guk1, Hadh, Havcr1, Hectd1, Hmgn1, Hmgn3, Hnrnpm, Hrg, Hsbp1, Hsd17b6,
Hspa5, Hspe1, Id3, Ipo7, Irf7, Isyna1, Itih3, Itih4, Kansl2, Klf6, Lamp1, Lamtor2, Larp4b, Lcn2, LOC100910973, LOC120101643, LOC120102456, LOC685548, Lsr, Lurap1l, Mal2, Manf, Map3k12, Marcksl1, Med25,
Mgst1, Micos10, Mif, Mpnd, Mrpl17, Mrpl18, Mrpl45, Mrps9, Mst1, Mtarc2, Mtdh, Mxd4, Myadm, Myo9b, Naxe, Ndfip1, Ndufa3, Ndufa5, Ndufb8, Nedd4, Nedd8, Net1, Nfe2l2, Nipsnap3a, Nlgn2,
Nme2, Nme3, Nqo1, Nr2f6, Nrep, Orm1, Osbpl9, Pabir1, Pah, Paics, Palm2akap2, Park7, Pcbp1, Pdia3, Pdlim1, Pecr, Perp, Pgam1, Pgap6, Pigr, Pkdcc, Plbd2, Plk2, Plpp3, Pnrc1,
Pon2, Popdc2, Ppa1, Ppp2r1b, Ppp3r1, Prdx1, Prph, Psma4, Psmb10, Psmb9, Psmc1, Psmd11, Psme1, Psme2, Ptcd3, Ptgr1, Pts, Pyroxd2, Rab5if, Rad23b, Rarres2, Rbbp7, Rbm22, Rbp1, Reln,
Resf1, RGD1563521, RGD1564906, Rheb, Rhoc, Rhog, Rnf10, Rnf128, Rnf130, Rnf5, Rnls, Rpl12, Rpl23, Rpl32, Rpl39, Rpl6, Rps10, Rps19, Rps8, Rras2, RT1-Da, S100a10, Sdf4, Selenbp1, Selenof,
Selenop, Serbp1, Serpina10, Serpina3n, Serpinb9, Sert1, Sertad2, Sh3bgr, Shmt2, Skic8, Slc16a3, Slc17a5, Slc22a1, Slc22a18, Slc2a2, Slc35f5, Slc40a1, Slc48a1, Slc4a4, Smim14, Smndc1, Snrpel1, Snw1, Snx3, Sod1,
Sod2, Son, Sorbs2, Sox4, Sparc, Spp2, Sptbn1, Sqor, Srrm2, Srsf11, Srxn1, Stap2, Stat3, Stmp1, Stt3b, Stx6, Sult1a1, Swi5, Tacr1, Tagln2, Taldo1, Tbca, Tbce, Tcea3, Tfrc,
Tln1, Tm4sf4, Tmed9, Tmem176a, Tmem205, Tnrc6a, Tpt1, Tram1, Trim28, Tsc22d4, Tsen34, Tspan3, Ttyh3, Tubb4b, Txn1, Tyrobp, Ube2b, Ube2r2, Ubl3, Ubr7, Ugdh, Ugp2, Upb1, Uqcrh, Urah,
Usp5, Vegfa, Vim, Vkorc1, Vmp1, Vps9d1, Wbp1l, Wbp2, Wfdc2, Yipf1, Ywhah, Zeb1, Zfand6

Gene list: Sertraline-23 uM in DMSO-Rat-Primary rat hepatocytes-1d
